N-Nitrosodiethylamine-1.67 mg/kg in Saline-Rat-Liver-1d
Rattus norvegicus, Enrichr library DrugMatrix

Set type: genes differentially expressed in rat or human cells and tissues after a compound
Resource: https://ntp.niehs.nih.gov/drugmatrix/

Up-regulated or higher (343):
Abcc2, Abhd8, Acaa1b, Acaa2, Acadl, Acadm, Acads, Acadvl, Acp2, Acta2, Acy1, Adh1c, Adh4, Adhfe1, Adprs, Ahcy, Aif1, Ak2, Ak3, Akr1a1, Akr1c14, Akr1c3, Akr7a3, Alas1, Alb,
Aldh3a2, Amfr, Aox1, Apcs, Apoa1, Apoc1, Apoe, Arf5, Arg1, As3mt, Asgr1, Asgr2, Tat, Atp5f1c, Atp5f1d, Atp5mc1, Atp5mf, Atp5pb, Atp5po, Atp6v1f, Azgp1, Baat, Bmp1, Bri3, Bsg,
C18h18orf32, C1h11orf58, C1qa, C1qb, C1s, C3, C4bpa, C4bpb, C9, Cacybp, Calm3, Canx, Ccng1, Ccs, Cd302, Cd63, Cd74, Cdkn1a, Cebpa, Ces1c, Ces1e, Cfi, Cfl1, Chpt1, Churc1,
Cib1, Cideb, Cisd3, Cldn3, Cltc, Clu, Cnn3, Col18a1, Comt, Copb2, Cope, Cops9, Copz1, Coq3, Cpn1, Cpt2, Cr1l, Creg1, Crym, Csad, Csde1, Cstb, Ctsc, Cuta, Cyb5a,
Cycs, Cyp2c11, Cyp2c22, Cyp2c6, Cyp2e1, Cyp3a18, Cyp3a23-3a1, Cyp4f6, Cyp7a1, Ddx6, Decr1, Desi2, Dhrs3, Dio1, Dnaja2, Dnajc3, Uox, Dsp, Dstn, Dusp3, Ebpl, Echs1, Eci3, Eef2, Eif2s1,
Eif3h, Enpp2, Ephx1, Erlin1, Exosc4, F5, Fabp1, Fabp7, Fah, Fam162a, Fcgrt, Fgb, Fh, Fmo3, Gabarap, Gadd45a, Gamt, Gch1, Gclc, Gclm, Gda, Gdi2, Gemin6, Gls2, Gmppa,
Gnpnat1, Gpnmb, Grpel1, Gsr, Gsta2, Gstm1, Gsta3, Guk1, Gys2, Hacl1, Hao2, Herpud1, Hexa, Hibadh, Higd2a, Hmgb1, Hmgcr, Hmgn1, Hmox1, Hoga1, Hprt1, Hsbp1, Hsd17b10, Hsd17b2, Hspa8, Hspb8,
Hspe1, Iah1, Idi1, Itm2c, Ivns1abp, Jade1, Jagn1, Klf15, Klf9, Pnp, Lamp1, Lamp2, Lamtor1, Lamtor2, Larp4b, Lcat, Lgals3, Lyz2, Manf, Maob, Map2k5, Mbl1, Mcrip2, Mfsd2a, Mgmt,
Mgp, Mpnd, Mpst, Mrpl27, Mrpl32, Mst1, Mtarc2, Mtss1, Myd88, Ndel1, Ndfip1, Ndufa3, Ndufa5, Ndufb7, Ndufs2, Ndufs7, Ndufv2, Nedd8, Nfib, Nherf1, Ninj1, Nipsnap3a, Nit1, Nit2, Nlrp6,
Nme3, Nr1i2, P4hb, Palmd, Paxx, Pbld1, Pdcd2, Pdia4, Pfdn2, Pgam1, Pgls, Pgrmc1, Phlda3, Plaat3, Plac8, Plg, Polr2i, Ppa1, Ppif, Ppm1a, Ppp1ca, Ppp1cc, Ppp2r1b, Prdx1, Prdx2,
Prkd3, Proc, Psma4, Psmb2, Psmb3, Psmb4, Psmb9, Psmd6, Psme1, Ptgr1, Puf60, Rab11a, Ran, Rbm25l1, Rcl1, Rdh5, Retsat, Rida, Rnasek, Rnaset2, Rnf5, Rnls, Rpl6, Rpp14, Rps11,
Rps17, Rps19, Rps20, Rps8, Rpsa, RT1-Da, Samm50, Sds, Sec11a, Selenow, Sephs2, Serpina3m, Serping1, Slc22a1, Slc25a20, Slc25a25, Slc27a2, Slc2a2, Slc38a4, Slc3a2, Slc40a1, Slc7a9, Smpdl3a, Snrnp25, Snrpel1,
Sod1, Spcs3, Spp2, Stap2, Stard10, Stat2, Stbd1, Sult1e1, Sult2a1, Tardbp, Tcp1, Timm13, Timm23, Timm8a1, Tm4sf4, Tmbim6, Tmed2, Tmem150a, Tmem248, Tmem50a, Tmt1a, Tpt1, Trim11, Trir, Tsku,
Txn1, Ube2b, Ubqln1, Ugp2, Ugt2b15, Unc5a, Uqcrh, Urah, Uso1, Usp2, Vps26a, Vps29, Vtn, Wbp1l, Wbp2, Ybx1, Zfp354a

Down-regulated or lower (257):
Phb2, Cyp1a2, Tmed10, Osgin1, Dnpep, Tnfaip1, Kat2b, Mrpl15, Serpina3c, Tmed9, Cmbl, Rbis, Cpq, Slc22a18, Mrpl9, Ldhal1, Apoa2, Slc10a1, Diaph1, Kmo, Gc, Aadac, Smad5, Pon1, Nupr1,
Sars1, Cdo1, Rpl12, Rrp7a, Slc16a1, Sc5d, Ugdh, Arap1, Acsl3, Egfr, Tst, Mrps23, Pxmp2, Adora3, Fbxo9, Sdhb, Clpx, Mrps7, Nsdhl, Pyroxd2, Cnppd1, Gck, Dapk1, Papss1, Me1,
Chst10, Lrp1, Prph, Kcna2, Rpl23, Mmp2, Peli1, Msrb1, Mrps5, Carhsp1, Atp6v0b, Bmal1, Pck1, Sert1, Depp1, Fads2, Ccl22, Pemt, Rab38, Perp, Dlc1, Ibsp, Notch2, Faap24, Zfand6,
Sparc, Pkig, Mrfap1, Serpind1, Hnrnpm, Dmac1, Cavin3, Nptxr, Aqp5, Slc39a8, Mgst1, Cisd1, Vdac3, Gldc, Akr1d1, C13h1orf115, Cxcl12, Rarres2, Nudt7, Ccdc80, RGD1561181, RGD1565157, Hmga2, Alad, Tacr1,
Ddc, G6pc1, Acsl1, Banf1, Pecr, Mal2, Capn15, Tent2, Ndufb5, Ppp1r3c, Dpp4, Rnase4, Pah, Serpina3n, Prdx4, Nrep, Dram2, Dusp2, Tars1, Smim14, Snw1, Dnase1l3, Vrk3, Reln, F10,
Apoa5, Serpina10, Pdia5, Insig2, Cyp2a2, Rnf8, Scn4a, Gstt3, Papss2, Znrf1, Avpr1a, Pklr, Sypl1, Pabir1, Mrps33, Bcap31, Naxd, Mogs, Pttg1ip, Glod5, Kank1, Wfdc2, Dab2ip, Ca3, Cox18,
Acsm2, Inhbe, Vps51, Ndufb11, Nipsnap1, Esd, Gckr, Gars1, Rcbtb2, HSD3B, Lage3, Cd14, Plbd1, Lhpp, Pccb, Scp2, Fetub, Abtb2, Fasn, Stat3, Glul, Arhgef28, Cyp51, Abcb11, Hadh,
Gk, Hrg, Srd5a1, Atp6ap2, Adi1, Gnmt, Gjb1, Mocs1, Clcn1, Prodh2, Cept1, Slc19a2, Itih3, Pon2, Echdc2, Pnrc1, Nlgn2, Slco2b1, Mrpl28, Tubb4b, Grhpr, Marveld1, Zfp36l1, Dnajc15, Fahd2a,
Popdc2, Tln2, Rpl10a, Acly, Cela1, Marchf6, Ethe1, Litaf, Tmem256, Cdc50a, Pitpnb, Prodh1, Rbp1, Pgrmc2, St3gal6, LOC120101643, Ephx2, Zfhx4, Sigmar1, Atp5mc3, Nedd4, Fth1, Tmem97, Abcc6, Pgk1,
Stac3, Rps15, Polg2, H1f0, Fmo5, Tollip, Cpt1a, Pmvk, Cp, Cxxc5, Dpyd, Rpl10, Itih4, Ghdc, Haao, Hp, Fbxw5, Kynu, Cth, Fads1, Mgat3, Acsl4, Shfl, Vkorc1, Nr1h4,
Arhgef19, Reep6, Fst, Cyp2f4, Gbe1, Smagp, Cpb2
